Organism: Homo sapiens
Source: Harmonizome dataset Carcinogenome Chemical Perturbation Carcinogenicity Signatures
Set type: small molecule perturbation
Association: gene-small molecule perturbation associations by differential expression of gene following small molecule perturbation
Measurement: gene expression by L1000 assay

Increased expression (90):
- TXNRD1 (thioredoxin reductase 1)
- HMOX1 (heme oxygenase 1)
- ABCB6 (ATP binding cassette subfamily B member 6 (LAN blood group))
- ABHD4 (abhydrolase domain containing 4, N-acyl phospholipase B)
- MLLT11 (MLLT11 transcription factor 7 cofactor)
- RAP1GAP (RAP1 GTPase activating protein)
- ABCC5 (ATP binding cassette subfamily C member 5)
- SQSTM1 (sequestosome 1)
- UGDH (UDP-glucose 6-dehydrogenase)
- FOSL1 (FOS like 1, AP-1 transcription factor subunit)
- KEAP1 (kelch like ECH associated protein 1)
- ZFP36 (ZFP36 zinc finger CCCH-type)
- NUCB2 (nucleobindin 2)
- PNKP (polynucleotide kinase 3'-phosphatase)
- CBR1 (carbonyl reductase 1)
- CGRRF1 (cell growth regulator with ring finger domain 1)
- MVP (major vault protein)
- SQOR (sulfide quinone oxidoreductase)
- INPP1 (inositol polyphosphate-1-phosphatase)
- PSMB10 (proteasome 20S subunit beta 10)
- INPP4B (inositol polyphosphate-4-phosphatase type II B)
- RFNG (RFNG O-fucosylpeptide 3-beta-N-acetylglucosaminyltransferase)
- KLHL21 (kelch like family member 21)
- GCLM (glutamate-cysteine ligase modifier subunit)
- TIPARP (TCDD inducible poly(ADP-ribose) polymerase)
- DHRS7 (dehydrogenase/reductase 7)
- HERC6 (HECT and RLD domain containing E3 ubiquitin protein ligase family member 6)
- TALDO1 (transaldolase 1)
- FAH (fumarylacetoacetate hydrolase)
- MYC (MYC proto-oncogene, bHLH transcription factor)
- LCN2 (lipocalin 2)
- ALAS1 (5'-aminolevulinate synthase 1)
- P4HTM (prolyl 4-hydroxylase, transmembrane)
- HSPA1A (heat shock protein family A (Hsp70) member 1A)
- SRC (SRC proto-oncogene, non-receptor tyrosine kinase)
- TMEM50A (transmembrane protein 50A)
- CSK (C-terminal Src kinase)
- NANOS3 (nanos C2HC-type zinc finger 3)
- HEBP1 (heme binding protein 1)
- SFTPB (surfactant protein B)
- PHKA1 (phosphorylase kinase regulatory subunit alpha 1)
- SMAD3 (SMAD family member 3)
- ANO10 (anoctamin 10)
- CDC25B (cell division cycle 25B)
- GSR (glutathione-disulfide reductase)
- NUDT9 (nudix hydrolase 9)
- GNAI1 (G protein subunit alpha i1)
- CDC45 (cell division cycle 45)
- TRIM16 (tripartite motif containing 16)
- CLIP4 (CAP-Gly domain containing linker protein family member 4)
- PRKCD (protein kinase C delta)
- BAG3 (BAG cochaperone 3)
- GPC1 (glypican 1)
- SLC67A1 (solute carrier family 67 member 1)
- OSGIN1 (oxidative stress induced growth inhibitor 1)
- ID2 (inhibitor of DNA binding 2)
- PLCB3 (phospholipase C beta 3)
- CASP2 (caspase 2)
- H2BC12 (H2B clustered histone 12)
- MINDY1 (MINDY lysine 48 deubiquitinase 1)
- GSTZ1 (glutathione S-transferase zeta 1)
- ANO1 (anoctamin 1)
- DNTTIP2 (deoxynucleotidyltransferase terminal interacting protein 2)
- ABCC1 (ATP binding cassette subfamily C member 1 (ABCC1 blood group))
- GCLC (glutamate-cysteine ligase catalytic subunit)
- LPGAT1 (lysophosphatidylglycerol acyltransferase 1)
- AXIN1 (axin 1)
- CHN1 (chimerin 1)
- ABL1 (ABL proto-oncogene 1, non-receptor tyrosine kinase)
- ALDH3A1 (aldehyde dehydrogenase 3 family member A1)
- RPS6KA1 (ribosomal protein S6 kinase A1)
- CEMIP2 (cell migration inducing hyaluronidase 2)
- UBE2L6 (ubiquitin conjugating enzyme E2 L6)
- NPDC1 (neural proliferation, differentiation and control 1)
- CHPF2 (chondroitin polymerizing factor 2)
- ATG3 (autophagy related 3)
- RAB11FIP5 (RAB11 family interacting protein 5)
- TRAPPC3 (trafficking protein particle complex subunit 3)
- HSD17B14 (hydroxysteroid 17-beta dehydrogenase 14)
- MAPKAPK2 (MAPK activated protein kinase 2)
- POPDC3 (popeye domain cAMP effector 3)
- CYP1A1 (cytochrome P450 family 1 subfamily A member 1)
- WDR91 (WD repeat domain 91)
- POLD4 (DNA polymerase delta 4, accessory subunit)
- STX1A (syntaxin 1A)
- ARHGEF17 (Rho guanine nucleotide exchange factor 17)
- CYP4F11 (cytochrome P450 family 4 subfamily F member 11)
- DIPK1A (divergent protein kinase domain 1A)
- HLA-DMA (major histocompatibility complex, class II, DM alpha)
- TEX10 (testis expressed 10)

Decreased expression (95):
PLEKHJ1 CDC20 IARS2 AURKB PSRC1 MELK TCTN1 CDK1 MYBL2 FGFR4 CCNB2 TOP2A ISOC1 CCNA2 HMGA2 UBE2C BUB1B PCNA YKT6 LAP3 TARBP1 HAT1 ZDHHC6 DNMT1 PECR
HMGCS1 PCCB MRPS2 C5 HERPUD1 PLK1 POLR1A EPB41L2 RFC2 POLE2 PPP2R3C TLR4 SOAT2 NUP85 USP1 CCNB1 HMGCR THAP11 ALDOC NCAPD2 NGRN EDN1 KIF14 SUV39H1 FDFT1
KDM3A MTFR1 TES S100A4 PPP2R5E CENPE PGAM4 ENOPH1 BIRC5 MYL9 ICAM1 STMN1 ERBB2 USP6NL DNM1L APOM AURKA SMC4 IDH1 LYZ MYLK KIF4A KIF15 CHEK2 ZNF274
FBXO5 SPTAN1 PAFAH1B3 SCGB1D2 SETD6 HOXB9 GNAS CKS1B HSD17B11 BNIP3L SERPINA7 AZGP1 TM4SF5 PCF11 MSMO1 LYPLA1 DSCC1 COG7 A1CF TERT

Gene set: CRCGN010_HEPG2_24H:O08
1-phenylazo-2-naphthol 20.0 um perturbation at 24 h in HEPG2 (Carcinogenome)
